Ouabain (Octahydrate)_LOX-IMVI
Homo sapiens, Harmonizome dataset Tahoe Therapeutics Tahoe 100M Perturbation Atlas

Ouabain (Octahydrate) perturbation in LOX-IMVI cell line (Tahoe Therapeutics)

Set type: drug perturbation
Association: gene-drug perturbation associations by differential expression of gene following drug perturbation
Measurement: gene expression by RNA-seq

Increased expression (100):
GAPDH, MCTP1, FTL, PABPC1, NUP58, TSC22D2, RPS6, PPP3CA, MT2A, HSP90AB1, PTMA, EIF1, JUN, ADAMTS1, NPM1, OSBPL8, HSP90AA1, WAC, SPAG9, TXNIP, RLF, QKI, EPB41L2, GLS2, SLC2A3,
CCNL1, ADAM9, RBM39, PRRC2C, VIM, WDR43, EEF2, BRD2, KDM3A, TFRC, PKM, YBX3, UGCG, ERO1A, PNISR, ABL2, APP, JMJD1C, PUM1, CRY1, POLR2A, NFAT5, DYRK1A, MED13L, PSMD14,
PUM2, CTNNB1, KIF5B, GOLGA4, CHD1, PHIP, NAP1L1, RND3, RPS12, RSRC2, NAMPT, LUC7L3, USP15, PPP1R15A, ZNF292, PSME4, NUP153, MKLN1, PPP2R2A, BCLAF1, KTN1, KMT2E, RNF145, FUBP1, RPL23,
CUL3, PEAK1, TOP2A, RAD21, MED13, RAB7A, RTN4, ZNF207, EIF4A1, RPS19, EIF4G2, MARCHF6, HNRNPH1, POTEF, RPLP2, LDHA, NCKAP1, NOP58, SREK1, HNRNPU, ZFAND3, TOP1, RPS8, TMSB10, PPP1R12A

Decreased expression (100):
AKAP12, EFNA5, SLC8A1, EXT1, ADAMTS6, SAMD3, PRKG1, GPC6, NTM, MMP12, KIAA1549L, NALF1, NAV1, PBX3, PHACTR1, CALD1, PTPRG, SDCCAG8, TRIO, CDH13, ENKUR, AHNAK, VCL, IMMP2L, DTNA,
KIAA1217, ADAM19, LIMCH1, HMGA2, RAD51B, MACF1, FOXP1, SAMD4A, SUPT3H, MAPKAP1, SIPA1L3, ANK3, PTPRD, LPP, DST, PTCHD4, MYO10, AGAP1, PLEKHA5, KCNMA1, ASPH, APBB2, MAML2, BRIP1, SIPA1L1,
ANO6, EXOC4, TANC2, SMYD3, RNF213, RBMS3, KDM4C, SBF2, SASH1, KCNQ5, NABP1, RAI14, RIGI, ANTXR2, PRKCE, ZBTB20, ABL1, AEBP2, EIF4G3, ETV6, PLCB1, C2CD2, MYO9A, KLF7, MBD5,
TRPS1, RABGAP1L, ATXN1, CFAP251, CUX1, RFX8, NLGN1, SMAD3, CDC42BPA, PRELID2, ZNF804A, RUNX1, FMN1, BMAL2, DOCK1, RIMS2, DOCK5, EGFR, PDE4D, INTS6, FMNL2, CD109, TENM2, TBC1D5, KCNQ3
